Organism: Homo sapiens
Source: Enrichr library RummaGEO DrugPerturbations 2025
Set type: genes differentially expressed after treatment with a drug or compound
Resource: https://rummageo.com/

Up-regulated or higher (1234):
AAAS, AARS1, ABCA3, ABCC3, ABCG1, ABLIM3, ABTB1, ACAA1, ACACA, ACAD9, ACD, ACOD1, ACOT8, ACP6, ACRBP, ACSF2, ACSF3, ACTA2, ACTMAP, ACTN1, ACTN4, ACTR1B, ADAM11, ADAMTS12, ADCK5,
ADCY1, ADCYAP1R1, ADD1, ADGRA2, AFDN, AGAP1, AGGF1, AIG1, AK5, AKR1A1, ALDH1B1, ALDH6A1, ALOX5, ALS2CL, AMFR, AMIGO2, ANAPC1, ANAPC5, ANKK1, ANKRD10, ANKRD27, ANKRD28, ANKRD40, ANKRD9, ANKS6,
ANOS1, ANXA3, ANXA4, ANXA6, APEH, APEX1, ARFGAP2, ARHGAP22, ARHGAP29, ARHGEF1, ARHGEF18, ARHGEF28, ARHGEF37, ARHGEF4, ARL2, ARL4C, ARL6IP6, ARMH1, ARPIN-AP3S2, ARPP19, ASB13, ASF1B, ASIC1, ATG4B, ATIC,
ATOX1, ATP13A2, ATP2A1, ATP6V0A2, ATP6V1E2, ATRAID, ATXN10, AUNIP, AUP1, AURKB, AUTS2, AXL, B4GALT2, BACE1, BACE2, BAIAP2L1, BAX, BCAR3, BCKDHA, BCL2L1, BCL2L11, BCO2, BEAN1, BICC1, BICD2,
BIRC5, BMP4, BNIP3L, BRCA1, BRCA2, BRD3, BRD7, BRD9, BRI3BP, BRIP1, BRME1, BTBD2, BTG1, C15orf40, C17orf107, C1orf116, C1orf35, C20orf204, C21orf58, C2orf68, C5, C5orf46, C8orf33, CA10, CA14,
CABIN1, CABLES2, CALD1, CAP1, CAPN13, CAPZB, CBX5, CBX6, CBY1, CCAR1, CCAR2, CCBE1, CCDC117, CCDC137, CCDC18, CCDC25, CCDC34, CCDC57, CCDC69, CCDC92, CCHCR1, CCM2L, CCNE1, CD180, CD274,
CD59, CD70, CD72, CDC23, CDC42EP1, CDC42EP3, CDC45, CDC6, CDCA5, CDCA7, CDCP1, CDH11, CDH4, CDK16, CDK2, CDK4, CDPF1, CEACAM19, CELSR2, CELSR3, CEMIP2, CENATAC, CENPP, CENPU, CENPX,
CEP72, CEP78, CEP95, CFAP263, CFAP43, CFAP54, CFAP70, CFAP97D1, CHAF1A, CHAF1B, CHCHD3, CHEK1, CHERP, CHKB, CHMP2A, CHTF18, CHURC1, CIRBP, CIZ1, CKLF, CKLF-CMTM1, CKS1B, CLCN1, CLCN6, CLCN7,
CLMB, CLSTN2, CMSS1, CMTM1, CMTM3, CMTM4, CNIH3, CNIH4, CNN2, COASY, COG4, COL13A1, COL4A1, COL4A2, COL6A1, COL7A1, COL8A1, COLEC10, COMMD4, COPZ1, COQ6, COTL1, COX15, CPNE1, CPNE2,
CPSF1, CPSF3, CPSF7, CREBZF, CRYBB1, CRYL1, CSF1, CSF2, CSNK2B, CST1, CST4, CTDSP1, CTDSPL, CTNNBIP1, CUEDC1, CUEDC2, CX3CR1, CYB561, CYB5R5, CYFIP2, CYP2U1, CYP4F3, CYP4V2, CYS1, D2HGDH,
DAAM2, DAD1, DALRD3, DCAF10, DCBLD1, DCBLD2, DCLRE1B, DCP1B, DCTN2, DDAH1, DDB2, DDN, DDX39B, DDX56, DDX60L, DEGS2, DENND4B, DENND6B, DFFA, DGCR8, DHDDS, DHFR, DHRS11, DHRS7B, DIP2A,
DISP2, DLG5, DLST, DMKN, DMPK, DMRTA1, DNAI4, DNAJA3, DNAJC4, DNAJC9, DNAL4, DNASE1, DNHD1, DNMT1, DNPEP, DOCK4, DOCK9, DPH2, DPM2, DPM3, DPYSL2, DRC3, DRC4, DROSHA, DRP2,
DSN1, DSTN, DTL, DTYMK, DUOXA1, DUS1L, DUS2, DUSP10, DUSP5, DYNC2I2, DYNLT2B, DYRK4, DYSF, E2F1, E2F2, E2F7, EBF4, EDA2R, EDIL3, EDN1, EFCAB12, EFHC1, EFNB1, EI24, EIF2AK4,
EIF2S1, EIF3D, EIF4B, EIF4EBP2, EIF4H, ELF4, EMD, EME1, EMP2, ENC1, ENDOV, ENGASE, ENOSF1, EPB41L3, EPHB1, EPHB6, ERFE, ERRFI1, ESM1, EXD3, EXOSC2, EXT1, EZR, F13A1, F2R,
F3, FA2H, FABP5, FADS2, FAHD2A, FAM111A, FAM120AOS, FAM120B, FAM120C, FAM20C, FAM227A, FAM234A, FAM86B1, FANCA, FANCD2, FANCE, FANCG, FANCM, FAXC, FBF1, FBLN1, FBLN7, FBXL18, FBXL6, FBXO17,
FBXO4, FBXO43, FBXW2, FBXW8, FCGBP, FCMR, FCRL4, FEN1, FES, FGF1, FGFR2, FHIP2B, FHL2, FLNA, FLOT1, FMNL3, FN1, FN3K, FOSL1, FOXM1, FOXRED1, FRMD5, FRMD6, FSBP, FST,
FTSJ1, FUCA1, FXYD6-FXYD2, FZD4, G0S2, GALNT10, GAMT, GAS6, GASK1B, GATD1, GEMIN6, GET3, GFUS, GGA2, GGA3, GGT1, GINS1, GINS2, GINS4, GIT1, GJD3, GLI3, GLIPR1, GLYR1, GMPPB,
GNMT, GOLGA8F, GPAA1, GPC1, GPR35, GPS1, GPS2, GRAMD4, GRHPR, GRK5, GSDMB, GSDME, GSTA4, GSTCD, GSTZ1, GTF2H3, GUCD1, GUCY1A2, H2AC25, H6PD, HACD1, HADH, HAPLN1, HAS2, HAUS7,
HCFC1R1, HCN1, HDAC7, HEBP1, HELLS, HEMK1, HEPHL1, HHIP, HID1, HIF1A, HIF3A, HIRIP3, HMBS, HMGA2, HMGCL, HNRNPUL1, HOMEZ, HOXB3, HPS1, HPS4, HRAS, HROB, HS1BP3, HSD11B1, HSPD1,
HUNK, ICMT, ICOSLG, IDH2, IFRD2, IFT140, IGFBP4, IGFBP7, IGFL1, IGFL2, IGFL3, IGFL4, IKBKB, IL19, ILK, INF2, INHBA, INKA2, INO80E, INPP4B, INPP5D, INPP5E, INTS1, INTS11, IPO7,
IPO9, IQCK, IQCN, IRAK1BP1, IRF2BPL, IRS1, ITGA2, ITGA3, ITGA4, ITGA6, ITGB3, ITPRIP, JMJD8, KANSL1, KAT14, KBTBD12, KCNH3, KCNK10, KCNMA1, KDELR2, KDM4D, KHDRBS3, KIAA1549L, KICS2, KIF17,
KIF19, KIF24, KIFBP, KLHL12, KLHL22, KLHL35, KNTC1, KRT75, KRT80, KRT81, KXD1, KYAT1, L1CAM, LAPTM4B, LARP4B, LCAT, LCE1E, LCTL, LEMD1, LGR5, LIF, LIMK2, LIMS1, LMF2, LNPK,
LOXL1, LOXL2, LPCAT1, LPP, LPXN, LRATD1, LRATD2, LRIG1, LRRC20, LRRC23, LRRC37A3, LRRC45, LRRC47, LRRC8A, LSM14B, LSM4, LSM5, LSR, LTA, LTBP3, LTK, LYRM1, MACROH2A1, MAF, MAN2C1,
MANBAL, MAP3K12, MAP4K4, MAPKAP1, MAPKAPK5, MARCHF3, MASTL, MATN3, MAVS, MBNL3, MCCC1, MCM10, MCM3, MCM4, MCM5, MCM6, MCM7, MCMBP, MDH1, MECOM, MECP2, MED15, MED24, MED29, MEGF10,
MEN1, METAP2, METTL25B, MGAT5, MGAT5B, MGLL, MGME1, MIB2, MICAL2, MIMS1, MIMS2, MIPEP, MLH1, MMD, MMP3, MMS19, MN1, MORC4, MORN1, MOSMO, MRAS, MRI1, MRM2, MROH8, MRPL37,
MRPL45, MRPL49, MRPL53, MRPS16, MRPS18B, MRPS2, MRRF, MSH5, MSH6, MT1E, MTAP, MTBP, MTCH1, MTFP1, MTG2, MTHFD1, MTMR10, MTUS1, MTX1, MUC20, MUS81, MXRA7, MYBL2, MYCBPAP, MYH16,
MYH4, MYH7B, MYL12A, MYL9, MYLK, MYO19, MYO1A, NADK2, NAGLU, NANOS1, NBAS, NBEAL2, NBPF6, NCAM1, NCAPG2, NCAPH, NCAPH2, NCK2, NCKIPSD, NDC1, NDUFAF3, NDUFAF6, NDUFV1, NDUFV3, NEDD4L,
NEK8, NEK9, NELFE, NF2, NFYC, NHS, NIPSNAP1, NKD1, NLE1, NLN, NLRP4, NME6, NMNAT1, NMRK1, NMUR2, NOB1, NOG, NONO, NOP56, NPAS2, NPC2, NPIPB2, NPTXR, NSD2, NSD3,
NT5M, NTRK2, NTSR1, NUCKS1, NUDT1, NUDT4, NUDT5, NUP37, NUP85, NUP93, NUTF2, NWD1, NXN, OAT, OBSL1, OGFRL1, OPCML, OSBPL10, OSBPL3, OSGEP, OTUB2, OTULINL, OVGP1, OXA1L, P4HA2,
P4HTM, PA2G4, PACRGL, PACS2, PADI4, PAEP, PALB2, PALLD, PAQR6, PAQR8, PARD6G, PARVG, PATL2, PAXBP1, PBLD, PCBP2, PCDH1, PCDH12, PCED1A, PCED1B, PCIF1, PCLAF, PCNA, PCSK5, PDCD1LG2,
PDE4DIP, PDE5A, PDGFC, PDLIM2, PDLIM4, PDS5A, PEBP1, PEDS1, PEF1, PEMT, PEX10, PEX26, PEX6, PFKL, PGF, PGM1, PGM5, PGP, PHF19, PHF2, PHGDH, PHLDA1, PHYHD1, PIDD1, PIGQ,
PIGS, PIGV, PIGZ, PILRA, PKIB, PKMYT1, PKN1, PKN3, PLAU, PLCB3, PLEKHG4, PLEKHJ1, PLGLB1, PLK4, PLLP, PLPBP, PLPP4, PLXNA1, PLXNA2, PLXNA4, PLXNB2, PM20D1, PMEPA1, PML, PODXL,
POLA2, POLD1, POLD2, POLD3, POLDIP2, POLE, POLK, POLR1A, POLR2E, PPAN-P2RY11, PPCDC, PPFIBP1, PPIE, PPIH, PPP1R3B, PPP1R3E, PPP3CA, PPP6R2, PRAG1, PRDM1, PRDX2, PRELID3A, PRIM1, PRKACB, PRMT7,
PRPF38B, PRPF4, PRPF40B, PRSS2, PSD4, PSKH1, PTGR2, PTK2B, PTPMT1, PTPN9, PTPRU, PWWP3A, PXMP2, PYCR1, PYCR3, PYGM, QARS1, QTRT1, RAB3IL1, RABL2A, RABL2B, RABL6, RAD23A, RAD51, RAD51C,
RAD52, RAD54L, RAD9A, RAI1, RALA, RANBP1, RANBP10, RANGAP1, RAP1GAP2, RAP2B, RASA3, RASGRF1, RASSF6, RBBP4, RBKS, RBL1, RBM15B, RBM22, RBPJ, RCC1, RECQL4, RECQL5, REPS2, RESF1, RFC2,
RFC3, RFC4, RFC5, RFT1, RGMA, RGS16, RGS3, RGS5, RGS9BP, RHBDD2, RHNO1, RHOBTB1, RHOJ, RHPN1, RIN2, RIN3, RMI2, RMND1, RNASE7, RNASEH2A, RNF135, RNF141, RNF144A, RNF145, RNF157,
RNF167, RNF39, RNPEPL1, RORA, RPA3, RPAP1, RPGRIP1L, RPL10A, RPL22, RPL39L, RPS6KA2, RRP7A, RTL5, RTTN, RUNX1, RUNX2, RUSC1, RUSF1, RWDD2B, RXRA, SANBR, SARM1, SART1, SAXO2, SBF1,
SCAF1, SCAMP4, SCD, SCG5, SCN2A, SCN4B, SCN5A, SCRIB, SDC1, SDHAF4, SDR42E1, SEC31B, SEC61A1, SEL1L2, SELENOO, SEMA4D, SEPTIN11, SEPTIN3, SERPINE2, SERTAD4, SESN2, SF1, SF3B2, SGK1, SGSH,
SH3BP4, SH3KBP1, SH3PXD2A, SH3RF2, SH3RF3, SHARPIN, SHISA2, SHISA9, SHMT1, SHROOM3, SIGMAR1, SIK2, SIPA1L1, SIPA1L3, SLBP, SLC12A4, SLC14A1, SLC1A3, SLC22A16, SLC22A5, SLC25A15, SLC25A39, SLC25A48, SLC29A1, SLC2A10,
SLC30A4, SLC35B1, SLC37A4, SLC38A1, SLC43A1, SLC43A3, SLC4A5, SLC5A2, SLC9A1, SLIT3, SLITRK6, SLPI, SMARCE1, SMC1A, SMC3, SMCHD1, SMIM19, SMOC1, SMPD4, SMYD4, SNAI2, SNAPC1, SNN, SNRPA, SNX15,
SNX17, SNX18, SNX5, SORBS3, SORCS2, SOWAHC, SOX4, SPA17, SPACA9, SPARC, SPATS2L, SPEF1, SPEF2, SPINDOC, SPNS2, SPOCD1, SPPL2B, SREBF1, SRGAP2, SRP68, SRPX, SRR, SRRM2, SSH1, SSPN,
SSR3, SSRP1, ST6GAL1, ST6GALNAC5, ST8SIA1, STAT5B, STIMATE-MUSTN1, STIP1, STK16, STK39, STK4, STMN2, STOML1, STPG1, STRC, STX10, STX5, SUGCT, SULT1B1, SUN1, SURF1, SUV39H1, SYNE3, SYNGAP1, TAF15,
TAF6, TAGLN, TAS2R60, TBC1D1, TBC1D2, TBC1D4, TBC1D5, TBC1D8, TBL1X, TBX3, TCEA2, TCF19, TCF20, TCOF1, TCTN2, TDP1, TEAD1, TEDC2, TELO2, TENM2, TEPSIN, TEX261, TFDP1, TFDP2, TFEC,
TG, TGFB2, TGFBI, TGFBR2, THAP4, THBS1, THBS3, THEM6, THOC6, THOC7, TICRR, TIMELESS, TIMMDC1, TIRAP, TJAP1, TK1, TK2, TKFC, TMEM106C, TMEM116, TMEM154, TMEM158, TMEM170B, TMEM183A, TMEM187,
TMEM208, TMEM222, TMEM45A, TMEM63B, TMEM86B, TMSB4X, TMTC4, TNFRSF13C, TNFRSF21, TNS1, TNXB, TOMM34, TONSL, TOP3A, TOPBP1, TOX3, TOX4, TP53, TPD52L2, TPH1, TPM1, TPM4, TPST1, TRABD2B, TRAIP,
TRIB2, TRIM28, TRIM66, TRIM73, TRIP13, TRPA1, TRPV6, TSPAN11, TSPEAR, TSR2, TSTD1, TTC12, TTC13, TTC17, TTC7B, TTLL3, TUB, TUBB6, TUBGCP3, TUBGCP5, TXNRD2, TYMS, UACA, UBA1, UBASH3B,
UBE3B, UBXN11, UCN2, UHRF1, UHRF2, UIMC1, UNC5A, UNG, UQCRC1, USP1, USP19, USP28, USP40, UTP4, VAC14, VAMP3, VAPB, VAV2, VCL, VDAC2, VPS4A, VPS72, VRK1, VTI1B, VWA5B2,
VWA7, WASF2, WDHD1, WDR27, WDR31, WDR54, WDR76, WDR93, WEE1, WHR1, WNT7A, WWOX, XDH, XKR5, XPC, XPNPEP3, XRCC1, XRCC3, XTBD1, YJU2B, YTHDF1, ZBED11, ZBED2, ZBTB25, ZC3H7B,
ZCCHC14, ZDHHC13, ZDHHC8, ZFP90, ZGRF1, ZMAT3, ZNF185, ZNF23, ZNF239, ZNF276, ZNF331, ZNF333, ZNF33B, ZNF347, ZNF358, ZNF362, ZNF367, ZNF384, ZNF385A, ZNF395, ZNF512B, ZNF513, ZNF521, ZNF563, ZNF687,
ZNF704, ZNF75A, ZNF8, ZNF860, ZNF862, ZSCAN25, ZSWIM9, ZWINT, ZYX

Down-regulated or lower (1675):
SERPINA1, SPRED3, SLC66A1, IL6ST, PSME2, GDF11, EP300, NECAP1, EHD3, UBL3, PPP1CA, BCAS2, NOMO1, CD55, CKAP4, GALNT2, FTL, LDB2, SCOC, EIF4G2, DCDC2C, ZFYVE27, ZFAT, BAG2, ADPRM,
LMAN2L, KDM1B, HEG1, TMEM150A, LSM8, USF3, KCNK3, RBMX, HOMER1, ANGEL1, DDIT3, ARL6IP5, CASP8, FUT4, UBA7, KRT2, SERTAD2, CHAC1, PI4KA, ARF3, GCLM, RSAD1, PLOD2, EXT2, RAB34,
ZNF165, IFIT1, BCL11A, TEF, PTPRH, DDX46, LIMK1, OGDH, FTSJ3, CRTC1, RSPO4, DCAF6, PSMC4, HMBOX1, PTPN7, PTPRN, ENPP4, NCAM2, SCFD1, YARS2, TUBB2B, RBM4B, ACP2, MAN1A2, SSR2,
ABL2, SRSF2, MINAR1, GALNT15, SLC7A11, KATNAL1, EFNA3, DGKK, CACNG8, PCDHB5, ERBB2, SERTAD1, H1-0, GNAQ, CA13, NNMT, KIF1A, SEL1L, SRFBP1, ATP6V0A1, RAB5A, MIA3, FAM162A, AGL, CYP27A1,
ZNF157, BICDL1, NSF, USP13, BCLAF1, ATP2A2, GABARAPL1, NMT1, FKBP3, RNF14, CFDP1, CNNM4, ST8SIA5, KIAA0040, WASHC5, TFE3, KYAT3, RNF6, ARID4B, TERF2IP, VMA12, SPAST, MICA, ZNF587, GNG4,
KIFAP3, STAT6, TRIML2, IREB2, EMC2, SPNS1, UGP2, ZKSCAN2, CYCS, TAX1BP1, METTL4, CRISPLD2, BSDC1, ERO1A, SECISBP2L, AARS2, GPR137B, RNF130, SYDE2, TARS3, TCN2, GOLM2, JAM2, CGGBP1, CNOT12,
GFPT1, FOXN2, ADAM12, KCNA2, RPE, PBXIP1, KLF10, VCP, PWWP3B, NOC3L, ZC3H12A, ERGIC2, TXNDC5, ZFAND4, PIGB, ASS1, CARD6, DSE, MAGED2, CHGB, TAF11L14, DZIP3, WARS1, TTC39C, SLC41A1,
U2SURP, MAFK, LRRC8B, HNRNPL, USP15, COMMD10, KPNA4, LRP5, SLC39A6, DCAF13, TAFA3, ZNF326, RGPD1, MPV17, GBE1, RTN2, SLC2A3, SPPL2A, FUNDC2, ARMCX5, BLMH, TMC6, CKMT1A, PPP2R1B, SMIM15,
NECTIN2, OASL, PARP8, PRLR, BEX2, TFPI2, FNBP4, IGF1R, TUBB4B, SLC44A3, TIMM10B, SCARB2, IL2RG, USP3, GSK3B, PDCD4, ENPP2, PLAA, WDR77, CLU, ATXN7L3B, PFN2, TRIM47, RABEP2, PIK3R3,
MIPOL1, IFITM3, PREX1, CHD3, MAT2A, H2AJ, LPAR5, IGF2BP2, INAVA, ZNF641, CHD1L, GALNT1, CA12, FYCO1, B3GNT5, LIPH, PPA2, PNPLA8, SPIN3, FYB1, DEPDC1B, TSPAN1, ADGRE1, GNAI2, IFIH1,
RDH13, HPSE, MAP3K2, TWF2, BACH2, SAT2, KIF20A, SYT4, EVA1C, PCGF3, GPX8, SRXN1, SLC17A7, TMEM117, FDPS, ADAMTS10, PCOLCE2, BAG1, PCCA, WDR48, PDE4A, EMC10, ABCC9, TENM1, RNF43,
MLKL, ARHGEF17, XIRP1, POMGNT1, IL15, SRSF1, DIPK1A, WASHC2A, DCHS1, C1GALT1C1, FBLN5, KDM3A, IL15RA, TUBA1A, L3HYPDH, ARL14, HECW2, GLYAT, ANKRD44, PXDN, PANX1, KIF5A, FAM13A, TWSG1, BBS9,
SLC4A8, MFAP3, CSTPP1, DNAJB1, KCNJ8, CREB3L1, CEP126, DNAJC10, ATP6V1B2, PTGIS, CCT5, UBFD1, GBP4, DDHD2, DTWD2, LIMA1, KDM7A, DDX60, ZNF184, NAP1L2, CYB561D2, DNAJC14, SELENOK, HMGCS1, SCN3B,
NOMO3, MMADHC, MAN1A1, ATF6B, TMBIM4, CDK5R2, GTF2B, EIF2S2, HSP90AA1, USP18, RIPK2, LPGAT1, WWC2, VNN2, ELOA, ZC3HAV1, CXCL16, FOS, ACBD5, NUMB, GRB2, SORD, CCDC88A, GDPD1, ADGRE5,
JDP2, KDM4C, FLNC, NFATC2IP, ARMH4, PTGS2, MANBA, H2BC21, PROS1, CHIC1, MCL1, SLC27A6, VPS11, ZDHHC23, NOTCH2NLB, RTN1, HLA-A, SLC25A5, SNAI1, PTPN22, DPF3, IFI44L, FAM3C, ARMCX3, CCDC181,
BAZ1A, SYS1, CSNK2A2, DHCR24, ZNF189, PLAUR, SEC62, WASHC2C, ARRB1, FRK, ZPR1, CASP4, PARP11, SRSF7, AFAP1L2, FLNB, CCDC82, TANK, TRIM9, DNASE2, PLSCR1, LAMC1, GSKIP, DBF4, CXorf65,
TRPM2, ENTHD1, ARHGAP31, GLG1, KCNC3, MAGT1, RNF103, TM9SF3, ARF4, B2M, LINGO2, FAM117B, CHRFAM7A, XPO6, KCTD7, ZC3H15, JKAMP, SH3BGRL3, AKR1B10, SPX, PPP1R11, MIEN1, ARAP2, SLC52A2, LACC1,
CDKN2C, AP1AR, DDR2, KREMEN2, ANK3, ATP1A3, OLFML3, RPP40, SEMA4A, ZNF207, UXS1, PPM1K, SLC17A5, SNX13, MRPL50, MYBBP1A, PDIA3, RAB2B, SEL1L3, IL2RB, PIP4K2C, UTP6, KIAA0586, MAPRE2, POU3F3,
TMEM41B, NAA25, PSMD14, ABAT, CLPX, ZNF277, BBS12, GSTM4, NXPE3, ASPH, SERPINB8, MARK1, BBX, TRMT6, C6orf62, FNDC3A, LRRC8D, SYNPO, GPR4, FNBP1, COG6, LRRC4C, TUBB3, DACT3, B3GNT3,
ARHGEF12, WNT2B, GPM6A, MORF4L2, PLIN3, XPO4, CTNNA1, PQBP1, B4GALT1, ERG28, LORICRIN, CCN2, AMOTL2, ZBTB22, PELI1, DYNC1LI1, TUBA1C, COL16A1, SLC12A6, PSMD8, NBPF1, TRPV3, PCDHA1, PHTF2, ADAMTS1,
RAB13, WIPI1, LRP12, GNL2, UGT8, B4GALT4, UFC1, SYP, TFPI, ADAMTS16, ZBTB35, SYNRG, FMO4, LRIG3, ANP32E, SDCBP, OSMR, NEK2, TSC22D2, INTS10, PNPLA2, GNG10, UBB, TAPBP, TNFRSF1A,
PPARG, PSMB2, NUDT11, SLC71A1, SLC20A1, RNF41, XKR4, BIRC3, NDUFS3, FAM171B, CLEC1B, SLC36A4, SCN3A, FDFT1, ESYT1, BTBD1, TBCK, MAP3K14, HSPB8, NR5A2, PDIA6, PSMA5, KCTD5, SLC8B1, MINDY1,
MAGED1, SMPD1, DOK5, GBA1, GARS1, TOM1, VPS13A, GPRIN1, SP140L, SRPX2, GPBP1L1, ZFAND5, NHEJ1, C3AR1, MYCBP2, POLG2, HLA-DPA1, CSDC2, SRSF3, BPGM, EPAS1, PHKA1, KDM5B, PRUNE2, NFYA,
MAP2K4, KDM4A, SH3BGRL, CASC3, KLHL7, IL6R, ALPK2, PTPRA, PLEC, TMEM184A, MOCS2, SYT12, SQSTM1, CA8, PDCD11, LRRC8E, ANKIB1, ITGB5, ID1, RALGAPA1, PIAS3, GBP2, CALCOCO1, ELOF1, HACD2,
NEGR1, HMGN3, CCNDBP1, HBP1, WWTR1, ADGRG1, RADX, TOP2B, MTHFD2L, PRDX1, SCGB1D1, KIF5B, SPATA31C2, TFEB, HBB, SGPP2, IQSEC2, GAP43, KCNC4, MOSPD2, SMAD3, BCCIP, NFKBIE, MPC2, FKBP15,
SEC14L2, LGALS3BP, ATP5PF, CFB, PIGM, HERC6, SLC25A24, MGAT4C, UGDH, KDM2A, APOL6, AMPD3, TXNDC15, MARS2, MAT1A, TGIF2, SFPQ, ZNF705A, HPCAL4, SPTLC3, ZCCHC8, STEAP1, NAV2, DRC9, EIF6,
IPO5, ZC3H12C, MARCO, IFI16, AP3B1, SAMD9L, LGI2, CYLD, TMF1, ZSCAN29, HNRNPD, QSOX1, KLHL4, ATP5F1B, DELE1, LRP8, TLR3, NRN1, TMTC2, HIBCH, TSPAN9, HMGN4, PLEKHG3, SNF8, MCTP1,
GSTK1, MFGE8, QTMAN, MRPL30, WLS, GGT7, SENP7, CD69, EPB41L2, SAMD9, GSN, FARSA, NDRG4, MYO18B, RNF139, GPR158, USP4, LARS1, TACC2, MAPK8IP1, PRCP, TOR1AIP1, EPN2, STK24, ULK3,
IGSF3, GOLGA2, CTTN, STING1, LAMA2, ABCC4, CCND3, BLVRB, GRAMD1B, CD82, EHD1, IDI1, CLDND1, USP35, ITGAM, SEPHS2, DTNA, SACK1G, VCF1, NCF2, TSPYL2, TEAD2, CAMK1D, NCK1, NEURL3,
NMNAT2, PSMA4, GCNT3, HYAL2, BCL3, FBXO30, PDE11A, GLB1, CADPS2, ALDH3A2, HDDC2, SMIM10L1, ELMO2, SEMA3E, SHF, ISG20L2, SEMA4F, LDHA, ATOSB, RAP1GAP, PDZD11, HMCN1, UNC13B, SERPINE1, PCDHB6,
GTPBP8, CDC50A, ARHGAP10, MATR3, NCOA1, SYNE1, UAP1, TMOD1, OGA, PITPNB, ISG15, JMJD1C, PCNX2, DPP3, KAT5, MAP9, STT3B, RND1, FSTL3, HTR3A, GLMN, SEH1L, NFE2L2, GCNT2, SPIN4,
H4C15, TMPRSS3, DNAJB12, NRBP1, IFIT3, C2CD2, PCDHB8, TBC1D9, VOPP1, BRWD3, RPF1, WBP1L, EIF3J, TIPE1, SPTAN1, PMPCA, SH3TC1, MED13, APOL2, PAPSS2, AEBP1, TMCC3, IFIT2, HBEGF, CSNK1G3,
FAM219A, ETV5, CSNK1D, TRADD, MITD1, BTN3A2, EIF4A2, STK40, PHF23, MFSD1, TMT1B, TCAF1, MED8, PIGN, EIF2AK1, APOOL, STAU1, SPG11, FAHD1, DNMT3A, ABCB1, ADAM22, IL11, PLEKHO2, ARTN,
MCF2L2, SQLE, ITGA7, TGOLN2, TM9SF2, RASSF3, PNRC2, UNC13A, RCAN1, TAPBPL, SMIM30, QTRT2, TTC14, ITPKC, DNAJB2, KIAA1217, BHLHE40, ZNF654, DPYD, LTBR, ATP6AP1, LEPROTL1, STX11, ATP11A, HEXIM1,
NOCT, PPP2R2C, CLSTN1, CYB5R4, DHX37, MICU2, LRPAP1, PMPCB, ROGDI, CALCOCO2, SIX4, ENTPD7, H2AC11, CARNMT1, SLC16A1, ZFHX2, MICALL2, ARHGEF7, SH3PXD2B, MAPK11, SEC23IP, CACNA2D2, H3C7, PARP9, CASP9,
HMOX1, FAABTP, ECI2, KIAA0513, PLEKHA4, RNF150, COL5A2, PCDHA11, BTN3A3, MTMR6, TARS1, S1PR2, MAP2K3, EIF4E, H3Y1, PBX2, GLRX3, TMED7, SLC35D2, AZIN1, VPS36, ATP6V1G1, PEX2, RNF103-CHMP3, SP6,
SNPH, CDH12, CPLX2, NCR3LG1, CARS2, PCDHB16, CIRSR, HIP1, CCDC80, TMEM198, WSB2, SCYL2, FHOD1, UGGT2, DCTN1, H2BC4, AP2B1, NAGK, TP53BP1, CYP51A1, MCPH1, SLC7A8, EXTL2, COL5A3, KATNBL1,
VRK2, AKAP5, SLC35H1, CMAS, NUDT19, NFKB1, MRPL32, VEZT, RAPGEF3, NDUFS2, NAP1L5, DOCK6, PSEN2, TIPRL, BCAS4, FBXL7, YPEL5, RABGGTB, NCEH1, CTNNB1, ITPR1, KRT15, PTPN4, BTN3A1, FGFRL1,
RIMBP2, RALGAPB, VDR, IL32, C1R, BAZ2B, JAKMIP2, PPT1, SHPRH, PRMT5, SPAG7, POTEM, METAP1, TIAM1, UBE3A, GJA1, GINM1, NPTN, NR1D2, ABCA13, SLC19A2, ASB9, ALDH9A1, STARD13, SLC25A21,
CACNA2D1, IL4R, TBL2, ITGAX, NRXN3, EIF5, HR, NFKB2, NCOA3, AP3M1, ACADVL, CREB5, AGPAT1, DNM1, NAA35, ADAMTS3, EPHB2, CAAP1, BMP1, SLC25A46, CYP1A1, TMX1, SLC25A22, EFNB3, MYCT1,
HEXA, KBTBD2, PLEKHB2, SERBP1, UFL1, C1S, C9orf72, DNPEP, UGGT1, STAMBPL1, ACHE, EDEM2, CRELD2, PCDHB11, PLEKHM1, PFKM, PCLO, ARL5B, TUBA1B, CARS1, ACSL5, AAK1, ISG20, MANF, SORL1,
GABPA, PSMD12, IGF2BP3, GPD1L, ITPKA, EPRS1, MAPK6, SMIM3, ACSL3, CST7, PGM2, LMBR1, IFI44, DHFR2, ERC2, MIDEAS, NUP188, C5orf15, TMEM64, BCL2A1, NAB2, PCDHB14, XPOT, AKIRIN1, ELL2,
RAB5B, GNPNAT1, FSTL1, SPRED2, ARHGEF11, UNC80, ATF4, CRNKL1, NEK10, PCCB, RASSF9, PPP3R1, PPP1R9A, GKN1, SEPTIN6, PRPSAP2, ARHGAP19, PTPN13, HNRNPA1, IFIT5, KAT6B, ITGB1, ARHGEF2, CKMT1B, MLC1,
RUNDC3A, H2AC19, EGFLAM, HSP90AB1, NCAPG, CISD1, NFKBIA, COPZ2, SMARCAD1, DIMT1, SESN3, HELB, SSU72L6, UBE2Z, WNT7B, PSMB9, LIG4, MGST2, CAMSAP2, MPP7, TAGLN2, RAB26, KIF16B, IL1R1, RNF121,
ERAP1, UBQLN2, TAF13, DCAF16, MEGF11, SEC24D, PIR, DAG1, ARHGEF40, ATP8A1, ITSN1, EGFL7, MRPL47, GPRASP2, ZDHHC2, NPFFR2, MAN2B2, PCDHA6, CLEC16A, LRIG1, TSLIG3A, SHISA4, ARB2A, FIG4, DNAJB5,
SCPEP1, NDUFS5, GCH1, STMN3, IDH1, IL31RA, TAF7, CPSF6, UBXN8, CHPF2, HNRNPH3, PLEKHO1, B4GALT3, RAB30, C1QTNF1, CORIN, CORO2B, SCARB1, GDPD5, WDPCP, KIF1B, IDS, FAM8A1, GPR162, PRPF8,
CALN1, CREM, MAGED4, LRCH2, NCBP2, RNF40, GSPT2, MOGAT1, PRKCI, PFDN4, PLCB2, SKIL, MMP19, MSMO1, YRDC, PSME4, VAMP1, PSMD6, PHF1, FAAH2, CYB561D1, MBD5, ATP11B, TNFRSF12A, NGLY1,
TRAM1L1, LLGL1, PDPR, ZMPSTE24, ZNF81, KIRREL2, TMEM268, MADD, HBD, SYNJ1, ETF1, CTTNBP2NL, RUMY2, EMC7, PON2, FOXO4, HORMAD1, ARPP21, GNAL, DHX29, ABCE1, CADM1, CCDC91, LAMA1, OLA1,
MEPCE, MICOS13, BBS2, CHRNA9, AHNAK, FUCA2, MTREX, NOTCH3, OTUD4, CD53, GAS2L3, C11orf98, ZSWIM4, NCF4, CSRNP1, MSANTD4, EFNA4, WDTC1, SLC9A9, DYNLL1, TRANK1, CNTN4, RNFT1, ALMS1, ACADM,
H2BC12, GOLT1A, BCL11B, EPB41, SEC14L3, BCHE, UBR2, UBE2J1, SF3B6, HEATR6, PSME1, TRO, PCDHB10, FGFR1, PPY, SRSF4, OSGIN1, ATP10D, PSMC6, PLPPR2, LMO4, PHGDH, GALNT14, GLYCTK, VCAM1,
NAT8, DR1, TMEM168, HSPH1, AQP3, BCAP29, ALPK1, AKT3, HDAC1, ZNF234, BPNT2, VSIG10L, AKR1C3, PCDHA10, TSTD2, TMX3, KDM6B, MLLT11, CCZ1B, DNAJA2, CMTM6, UBL4A, CDYL, EHBP1L1, ATE1,
LDLR, ACLY, POLR1B, TSLP, EIF5AL1, PSMA3, HLA-B, BEND7, XAGE2, FBN1, MAP3K13, CNPY3, ATP7A, GSE1, NAP1L3, TLN2, HSPA13, DDX56, PRKG1, GNG11, IGSF8, TRA2A, DDX42, ENSA, VASN,
SLC41A2, TRMT10A, VAMP7, SLCO4C1, RUSC2, ACOT13, COPB1, ELAPOR2, UBQLN1, TMEM132A, PNKD, PRNP, CPNE8, AK1, CEP97, MAP3K8, ACSL1, GNS, LIFR, CAPN5, PROCR, TESK2, AMMECR1L, FAM217B, ASNS,
HLA-F, DOP1B, GFPT2, GNPDA2, SAA2, USP42, DCAF5, SERPINH1, UBE2L6, TRPC4AP, ZFP69B, ATXN7L2, MAP3K7CL, IL23A, DNM1L, CEP70, FAM177A1, SLC18B1, NOD1, TET3, HNRNPH1, ASTN1, TOP1MT, PARP14, SCLT1,
APOL1, DENR, ADI1, EREG, KHDRBS1, SCN1B, ADAR, TRA2B, AATF, NDFIP2, NDST1, TMEM50A, PTS, H2AC6, EXD2, PDGFD, NOL4L, ADAM28, SPTLC1, OFD1, CD63, HSP90B1, GLCE, ADAM23, SEMA4C,
RAB18, NRIP3, EIF1B, CLASP1, TRMT2B, EXTL3, CHST4, TMTC1, INSC, SGMS2, HOXB9, NQO1, CHMP7, BTN2A2, MAFF, GSR, EPOP, ATRN, PHF21A, NFE2L1, EIF4A1, USP32, PROC, PBX1, SHOC2,
FPGT, PAPSS1, PRSS51, PIK3CA, ERP44, ATXN1, DGLUCY, NSMAF, MID2, FCGR2A, GABRG1, EBI3, SLC9A7, ATAD2B, TNIP3, CREG1, RBM47, FBXL17, TMEM43, STAT1, SLC43A2, MED12, SMAD1, TMEM87A, PBDC1,
FZD9, TBC1D10C, C6orf136, CXCL8, RTRAF, MTDH, TMEM138, SLC39A11, PLEK, GOLPH3, CNTNAP1, HOMER2, ATP6V1D, ANK2, DHCR7, DLGAP4, DNAJA4, JCAD, EIF1, PTPN2, PNMA1, KPNA1, B4GALNT3, CFAP20, SETX,
LAD1, PABPC4, ATPAF2, DGAT2, OLFM2, CDHR1, ST3GAL2, IL34, TMEM63C, INHBE, TM4SF19, TRMT10C, SUN3, ATRNL1, DGKD, P3H3, MTHFD2, NEU3, SEMA3C, GOSR2, DAB2, MAP3K6, MBTPS1, ZHX1, RIGI,
TMEM53, N4BP2, COX11, PBRM1, CDC14A, ACVR1, BMPR2, POLR3A, CHSY3, TENT2, LDHD, AFF4, PCDHA4, BCL2L2, ABI1, TNFRSF9, CTSL, EMG1, CHRNB1, IFNGR2, STARD3NL, ERN1, TTC3, URGCP, MSH3,
SOX8, TRIM58, FASTKD2, SETD7, ISOC1, USP38, PREPL, CCDC32, NR4A3, IL27RA, UPRT, VPS41, PTGFRN, GUF1, MCF2L, ITGA5, CSNK1A1, NDUFB2, BATF2, LRG1, GCNA, YTHDC2, IL18, TYW3, MIB1,
CLDN12, TM2D1, DGKG, TRAPPC6B, TRIM62, CALHM5, B3GALNT1, HSPA5, OAS1, CYP7B1, MGST1, NHSL2, NOL8, SLC37A1, LAP3, ABHD2, NBR1, FIGN, CPNE4, HMGCR, RPUSD4, FDXACB1, EID1, LMAN1, H1-2,
DMXL2, SLC25A45, CHD4, CALU, IFNGR1, SMNDC1, MDGA2, ZFAND3, RELB, B4GALNT1, ZNF697, VANGL2, FKBP14, ABLIM2, SRCIN1, CAPNS1, REST, FAM107B, RB1CC1, PER1, PDGFRA, GOLGB1, CLSTN3, EIF5A2, UBP1,
TAF11L12, TIMP1, ATF7IP, ABHD3, DDX5, CYP4F11, ZFYVE1, TSPYL1, INTS13, TLR6, NUCB2, NCSTN, RASEF, BPNT1, HSPG2, ATG9A, CHMP2B, ANXA7, SSX2IP, CADM3, YTHDC1, PCDHGC3, OS9, WDR41, TPMT,
RHOQ, PLA2G4C, DCTD, CTSS, PAPPA2, APOL3, SSTR2, TGFB1, PDHB, COMMD3-BMI1, NFASC, MCRS1, SHC1, CLIP3, SUSD4, HIGD1A, SIN3B, PHTF1, CD163L1, POLR1F, ITGBL1, HECW1, FGD6, NUS1, IKBKE,
SYT2, ANO9, ELOVL6, HMCN2, ZFYVE9, CCPG1, DTX3L, HOOK2, MOGAT2, GOLGA8B, ARHGEF25, PLA2R1, PANK3, ZNFX1, PPP1R9B, WDR89, ABCB4, STARD4, CD40, WDR26, SPMIP4, GTPBP2, IRAK2, DSG2, NT5C3B,
MRPS10, ADAMTSL2, SPRING1, CHMP4B, FRRS1, TXNRD1, SLC8A2, TRIB1, COL11A1, KRT79, MANSC1, TAX1BP3, MTURN, AFF1, SORBS1, PPP2R5D, SMPDL3B, IQSEC1, YTHDF3, ETFDH, FAM241B, PSMD11, SMG7, ATP2B4, MXI1

Set: GSE168401 1 V 0 HARMINE HUMAN
Study: GSE168401
